# Raptor Determines Β-Cell Independent GSE130792 1

Organism: Mus musculus
Source: Enrichr library RNAseq Automatic GEO Signatures Mouse
Set type: genes differentially expressed between conditions of a GEO RNA-seq study

Up-regulated or higher (250):
Scg2, Ache, Aass, Rasl10b, Camk2d, Rnf19a, Cav2, Plekha1, Pam, Tmem37, Cd44, Nol8, Stk39, Serpine2, Cldn6, Gcnt2, Irak3, Lrrc8b, P4ha1, Pappa2, Basp1, Mboat7, Gramd1b, Camsap2, Clu,
Hspa4l, Nherf2, Tinagl1, Mboat1, Ptgs2, Marcksl1, Gucy1b1, Mest, Sstr2, Serpina10, Adam15, Sema3e, Ppfibp1, Scaf4, Gcg, Sez6l2, Ttyh1, Ell2, Pycr1, Ctxnd1, Jam2, C3, Fam149a, Bach2, Dusp6,
Man1a, Sel1l3, Ascc3, Sema3c, Dnajc3, Gucy2c, Ptprk, Gprasp2, Sst, Tent5a, Stag1, Stk32a, Dclk1, Sh3bgrl2, Gfra1, Pvr, Slc39a11, Atp1b1, Spp1, Cadm1, AW551984, Calb1, Plcb4, Ace2, Tcf24,
Wfdc16, Gprasp1, Rspo4, Trim2, Syt6, Oxtr, Alg11, Zbtb21, Lin7a, Ptprz1, Msn, Vgf, Vps54, Cd200, Slc38a5, Smad6, Tmem59l, Tmed6, Cd24a, Cyp1a1, RP23-253I14.4, Tmem130, Efemp2, Gid4, Enpp2,
Ly6h, Cad, Rbp4, Ccpg1, Etv1, Tmem179, Nfxl1, Mtmr1, Trim47, Tbc1d15, Gria2, Tmem212, Camk1d, Cd81, Ibtk, Cd9, Eif3j1, Ppargc1a, 6430548M08Rik, Npas2, Ets2, Maff, Ppy, Parm1, Itih2,
Ctnnal1, Dapl1, Olfm3, Dennd4a, Ubr4, Gpx3, Pitpnc1, Krtap17-1, Gm9195, Sorcs2, Spock1, Serpina7, Pcdhgb7, Vtn, F5, Rbpj, Ocrl, Mal2, Palld, Lratd2, Saxo6, Gatm, 9330151L19Rik, Sparcl1, Slc35f4,
Sgms2, Gc, Rhou, Mapkapk3, C8b, Smarca1, Ccdc107, Dlk1, Zcchc12, Spock3, Tle1, Cald1, Ahctf1, Myh9, Patl1, Man2a1, Inpp5f, Elapor1, Rbms3, Tfpi, Ssr3, Sdc4, Acot7, Gpat3, Ybx3,
Ccdc85a, Tnfrsf23, Zdhhc5, Ehf, Ldlrad3, C1qtnf1, Dpp6, Tmem43, Dhx40, Crmp1, Trappc8, Nab2, Mfge8, Nupr1, Pyy, Prss23, Usp8, Dpagt1, Sfn, Lingo4, Corin, Tubb6, Ppp1r10, Dnajb9, Dnah9,
Rasgrf2, Nptx1, Nsg2, Rerg, C1qa, H13, Esm1, Uba5, Alcam, Fastkd1, Cry1, Pamr1, Zbtb46, Eif2ak3, Plekhb1, Aldh1a3, Tcim, Pwwp3b, Gm11661, Rhoc, Eif2ak4, Arhgap6, Anxa2, Rorc, Smoc1,
Gcfc2, Shc4, Rab8b, Ranbp2, Bhlha15, Srrm4, Baiap2l1, Stxbp6, Kirrel2, Plpp1, Diras2, Fen1, Mapk4, Tmtc1, Ccn1, Cpa2, Hspa13, Map4, Ckap4, Krt19, Stim2, Fgf12, Gnb4, Slc1a5, Bnip5

Down-regulated or lower (250):
P2ry6, Btg2, Sh3bp1, Cnih2, Hmgcr, Nkiras2, Pigc, Comt, Mlph, Slc43a2, Hmgb2, Actr3b, Hexa, Slc37a4, Bax, Glrx5, Atg10, Iah1, Pfdn2, Por, Nqo1, Mlxip, Mfap2, Slc2a2, mt-Co1,
Rab19, Vrk1, Galnt18, Mslnl, Glrx, Pmp22, Pdx1, Ciart, Mid1ip1, mt-Nd1, Ift52, Abhd15, Fbxl9, Cda, Emid1, Ap1s2, Pccb, H2-Q2, Synpr, Cox6a2, mt-Nd5, Sytl4, Creg1, Fkbp1b, Enc1,
Fkbp7, Nck2, Dffb, Npnt, Tbc1d22a, Ca15, Cryl1, Phactr1, Jakmip1, Acss2, Slc6a19, Dcaf12l1, Cyb5r3, Ggact, Pepd, Hmgcs1, Gad1, Pgap6, Ppp4r1l-ps, Klhl32, Errfi1, Ip6k2, Pcyt2, Vps8, Rhobtb1,
Adora2b, Irf2bp2, Cstpp1, Tmem14a, Dbp, Igfbp7, Rab37, Gcat, Klf15, Aqp11, Tmem229b, Gadd45g, Mthfd1, Cyp4f39, Adh1, Ddx31, Pacc1, Tuba1a, Dohh, Aarsd1, Sult6b2, H2ac25, Trpm5, Bpnt1, Chga,
Sepsecs, Aldoc, Slc25a4, Nrtn, Gnmt, Rpusd1, Msln, Tspan17, Cimip2a, Tmsb15l, Lpl, Tradd, Selenot, Ca10, Trpc7, Prss53, 2200002J24Rik, Gsdmd, Lyve1, Ndufs2, Slc24a2, Slc35b4, Tnfrsf9, Haghl, Pid1,
Mtch1, Glul, 4833439L19Rik, Dhrs4, Trappc6a, Sirt7, Map2k2, Kdm2b, Gpsm1, Zdhhc3, Gpr142, Scd2, Phactr3, Kcnu1, Epb41l4a, Acaa1a, Uckl1, Tmsb15b2, Cdh8, Idh2, Relt, Dusp1, mt-Co3, Hcar2, Zfp773,
Atp4a, Ubxn10, Trmu, Adam32, mt-Co2, Gnai1, Ttc19, Arc, Tex264, Banp, Tmem215, Rprml, Gale, Khk, Slc25a1, Dusp26, Pfkfb2, D030025P21Rik, Ppm1b, Desi1, Gipr, Cdkn2c, Foxa2, Cnot8, Chn1,
Pclo, Coro1b, Pik3ip1, Sult1d1, Galnt14, Cebpd, Dlgap1, Ero1b, mt-Nd4, Nnat, Th, Eef1akmt2, Fmo1, Gstm2, Cd79a, Kcng3, Gmpr, Cdk5rap3, Ffar1, Crcp, Hadh, Nt5dc2, Hdhd5, Cirbp, Maob,
Slc30a8, mt-Cytb, Rasd1, Slc16a9, Rnase4, Ociad2, Nubp1, Gstz1, Fam151a, Sumf1, Plekha4, Eepd1, Rpp25, Gm11992, Isoc2b, Fmn2, Rnf227, mt-Atp6, Kcnj12, Rit2, Egr4, Nelfcd, Dnajc24, Grk5, Gm13526,
Hs3st6, Eif4a2, Mat1a, Gm12397, Ppp1r1a, Mettl27, Ctnnbip1, mt-Nd2, Zdhhc4, Cndp2, Olfm4, Kif12, Hes6, Spc25, Nudt7, Cpeb1, Smpd2, Dis3l2, Stard4, Pawr, Selenop, Rnf186, Ica1l, Smim22, Dera

Study: GSE130792
